# Genome Resequencing Liver Model GSE121057 3

Organism: Mus musculus
Source: Enrichr library RNAseq Automatic GEO Signatures Mouse
Set type: genes differentially expressed between conditions of a GEO RNA-seq study

Up-regulated or higher (250):
2310022B05Rik, 2810459M11Rik, 2900026A02Rik, Acaa1a, Acot11, Acp5, Adora1, AI464131, Ajuba, Ankrd27, Aph1a, Aprt, Aqp11, Arsa, Asap3, Atg2a, Atg4d, Atp13a2, B4gat1, Bahcc1, Bcar1, Bcar3, Bcas3, Bcat2, Bik,
C2cd2l, Camk2n1, Capn1, Capns1, Card10, Ccdc32, Ccdc85b, Cd276, Cdipt, Cdt1, Cebpa, Cep131, Ces2a, Chd4, Chmp1a, Chpf2, Ciapin1, Cldn3, Cln6, Commd5, Coq8b, Cpsf4, Crb3, Cry2, Csk,
Ctsa, Ctsz, Cxxc5, Cyp2u1, D630039A03Rik, Dbp, Dclk3, Dcun1d4, Dgat2, Dgcr2, Dohh, Dtnbp1, Dym, Eef2, Ehmt2, Ell, Epb41l4b, Epha1, Epn1, Esrra, Fahd1, Fam20c, Fam98c, Fbxo21, Fcgrt,
Fgfrl1, Foxp4, Frat1, Fzd4, Gadd45a, Gemin4, Gna12, Gns, Gpd1l, Gpr146, Gprc5c, Gstp1, Hdhd3, Hjurp, Hmga1, Hnrnpd, Hsd3b5, Igfals, Igsf8, Ilrun, Irf1, Jade1, Jup, Kank1, Klb,
Klhdc3, Klhdc7a, Kxd1, Ldlr, Ldlrap1, Lipe, Lmf1, Lrp10, Lrrc14, Lrrc42, Lsm10, Ltbr, Mapk3, Marveld2, Mgat4b, Mgrn1, Miga2, Mindy1, Mindy4, Mrpl12, Mrpl43, Mtif3, Mul1, Mup20, Neu1,
Nfix, Nhsl3, Nim1k, Nlrx1, Nop9, Nr1d1, Nr1d2, Nr1h4, Nr2f2, Nr3c2, Nrbp1, Oaf, Ogg1, Orai1, Otub1, P2ry2, Pcbp2, Pcbp4, Pcdh1, Pdk2, Per3, Pex26, Pgap1, Pgp, Pgpep1, Pigs,
Pim1, Pitpnb, Plcg1, Plcl2, Plekhg5, Plekhg6, Plpp2, Pltp, Pnpla2, Prkab1, Prkcz, Prss8, Ptdss2, Rab11fip4, Rab3d, Rab3ip, Rassf5, Rcc2, Rgl3, Rhobtb2, Rnasek, Rnf186, Rnf19b, Rnf43, Rnpepl1,
Rp9, Rpl18a, Rps6ka1, Rtkn, Rxra, S1pr5, Samd1, Sars1, Sdhaf1, Shf, Sipa1l2, Slc2a5, Slc2a8, Slc35d1, Slc35h1, Slc38a3, Slc38a7, Slc40a1, Slc46a1, Slc66a2, Slc6a6, Slc6a9, Snapc2, Sox12, Sphk2,
Sptbn2, Ssbp3, Ssh1, St3gal3, Stimate, Stom, Suds3, Syne3, Sytl1, Tbc1d10a, Tbc1d13, Tbc1d17, Tbcc, Tbcel, Tecr, Tef, Tiam2, Tlr12, Tmco4, Tmem51, Tmem53, Tnfrsf19, Tns2, Tradd, Trib3,
Trim26, Ttc7, Ubac2, Ubald2, Ubxn6, Ufsp1, Vav2, Vps11, Wdr6, Wdtc1, Whamm, Wnk4, Yipf3, Zbtb22, Zbtb42, Zcchc24, Zfand3, Zfp358, Zfp395, Zfp707, Zfp710, Zfp768, Zfp771, Znhit2

Down-regulated or lower (250):
1810055G02Rik, AA986860, Abca8b, Acbd3, Acnat1, Acsl4, Ahctf1, AI607873, Angptl4, Ankrd13c, Arhgef26, Arhgef3, Arl4a, Tat, Atg16l2, B3galnt2, Bclaf1, Bicd2, Birc2, Bltp1, Bmal1, Bod1l, Btg1, Bzw1, C9orf72,
Ccar1, Ccdc47, Ccn2, Ccnf, Ccng2, Ccnl1, Ccnt2, Ccp110, Cdkn1a, Cebpd, Cemip2, Cep350, Cep85l, Cflar, Chka, Clic4, Clk1, Clk4, Clpx, Cntrl, Col27a1, Cpeb2, Crebbp, Cry1, Ctcfl,
Cyp2d37-ps, D3Ertd751e, Ddit4, Ddx3y, Ddx5, Dennd2b, Desi2, Dmd, Dnm1l, Dnmbp, Dusp1, Dusp16, Dync1li2, Eif2s3y, Ell2, Exoc1, Fmn1, Fmnl2, Foxo1, Foxo3, Fubp1, G6pc1, Gfod1, Gigyf2, Gin1,
Gm28819, Gm42669, Gm45038, Gm5641, Gramd1c, Hectd1, Hmgn5, Hnrnpa1, Hnrnpa2b1, Hnrnpa3, Hnrnph1, Hnrnph2, Hnrnph3, Hnrnpm, Hnrnpu, Hook3, Hsp90aa1, Hspa1b, Ifi203, Ifrd1, Iigp1c, Il1r1, Insr, Ip6k2, Irf2bp2,
Ivns1abp, Jdp2, Jmjd1c, Josd2, Kdm5d, Kmt2e, Krit1, Las1l, Lgalsl, Lims1, Lnx2, Lonrf3, Lpin1, Lpin2, Lrp6, Lrrc58, Luc7l2, Luc7l3, Macf1, Map3k13, Mbd1, Mcc, Med1, Megf9, Mib1,
Mlxip, Mmut, Mrtfb, Mthfr, Mug3-ps, Mycbp2, Nedd4l, Nemf, Nfil3, Nhsl1, Nid2, Nipbl, Npas2, Nr1i2, Ogt, P4ha1, Papola, Parp16, Pcf11, Pfkfb1, Pfkfb2, Pisd-ps1, Pitx3, Pkn2, Pnisr,
Pnn, Pnrc1, Ppard, Ppargc1a, Ppp4r3b, Prpf38b, Prpf4b, Prrc2c, Ptcd3, Ptp4a1, Pum2, Pxmp4, Rad54l2, Ranbp2, Rasgef1b, Rb1cc1, Rbm12b1, Rbm18, Rbm26, Rbm39, Rbmx, Rhobtb1, Rnf144a, Rnf144b, Rnf169,
Rnf20, Robo1, Rora, Rsf1, Rsrc2, Rsrp1, Sacm1l, Senp6, Septin2, Septin7, Sf3b1, Sgk1, Shld2, Skil, Slc25a32, Slc30a10, Slc38a2, Slc45a3, Slk, Sltm, Smc5, Smg1, Spata22, Srrm4, Srsf1,
Srsf10, Srsf11, Ssb, Stra6l, Supt16, Susd6, Syncrip, Taf1, Tardbp, Tars1, Tbc1d8, Tcim, Tecpr2, Tfrc, Thoc2, Tmc7, Tnfrsf1b, Tpr, Tra2a, Tra2b, Trappc8, Trp53inp1, Tsc22d3, Tsr1, Ttc14,
Txlng, Uba3, Uba6, Ubn2, Wdr31, Yme1l1, Yod1, Ypel2, Ythdc1, Zbtb16, Zbtb21, Zc3h7a, Zcchc7, Zfc3h1, Zfp146, Zfp207, Zfp397, Zfp62, Zfp638, Zfp839, Zfp950, Zfp975, Zfr, Zmat1, Zranb2

Study: GSE121057
